Organism: Homo sapiens
Source: Harmonizome dataset GEO Signatures of Differentially Expressed Genes for Viral Infections
Set type: virus perturbation
Association: gene-virus associations by differential expression of gene following viral infection
Measurement: gene expression by microarray

Increased expression (300):
IFIT2, TRIM22, BTN3A2, CXCL2, OGFOD3, HSH2D, LAMP3, ZFP64, OAS1, HLA-B, PSME2, EIF2AK2, CFLAR, METRNL, IFIT3, PSMD11, ZFAND2A, SLC28A3, MX2, RNF114, USP41P, XRN1, RHBDL2, OASL, HLA-H,
USP18, TBCC, SECTM1, SRRM1, CRYBG1, KCNK1, HLA-E, ATXN7L1, PLPP6, HLA-F, ATAD3B, IFITM3, PHF11, ZC3HAV1, TAGAP, CD55, YEATS2, SCNM1, EXOSC7, DERL1, HDX, HSCB, GAL, RFFL, GPKOW,
TAP1, TNFAIP2, PRMT5, OAS3, MILR1, DDX60, PLPP5, CSTB, UTP11, XAF1, HLA-C, H2BC12, SLC25A51P1, BCL2L14, RAD23B, TMEM41A, GAR1, CLTRN, MICB, H2BC3, ENDOD1, AHCYL2, ACE2, ZG16B, PTP4A2,
DNAJB11, ID1, CEP72, IFI35, NUP58, MAP2K3, TOR1B, IFIT5, SOD2, RHBDD1, MED6, L3HYPDH, BTN3A3, PRXL2A, HDHD5, URB2, MLKL, FUT5, IER2, CSAG2, AIFM2, NANS, GPT2, CLEC2B, PI3,
VMA12, IFITM1, CATSPERB, PIM3, EGR1, TBL2, DTX3L, ERO1A, IFITM4P, ASH1L-AS1, SP110, MCC, UBE2L3, C6orf62, GMPPB, HES1, HOMEZ, GTPBP1, BMAL1, DDX60L, PLSCR1, TRIM69, H2AC11, STAT1, UBQLN1,
SP140, WSB1, CLDN23, ADAM8, SLC15A3, NUPR1, PSMD12, ADM, MARCHF5, ATP6V1G1, SP100, RDH11, DEFB4A, VNN3P, TNFSF10, H2BC21, ISG20, HS3ST1, CREM, AK2, H2BC14, ARK2N, TSPAN31, APOBEC3B, MRPL27,
BTG3, MX1, KLK10, SYNGR2, RUNDC1, SLC25A28, SDCBP2, CEBPD, HLA-A, DCUN1D5, CEACAM1, DIMT1, NMT1, RIGI, ACSL3, MAPRE1, LOC93622, CRLF3, APOL3, PEX14, SMG1P1, ADAMTSL3, ZNF610, SAMD9, RNF32-DT,
BST2, NFIL3, VDR, AKIRIN2, H4C1, TCAIM, H2BC15, SELENOS, OSMR, ARHGAP26, PABIR3, SAP30BP, GBP5, PARP12, SCARB2, INTS7, NMI, IFIT1, ACAD8, HERC6, TPK1, IFI44, LOC100506544, SCO2, AP5S1,
CCL20, FANCA, SNX11, PSTPIP2, PIGL, ARF1, GTF2E2, WARS1, ST7L, SP1, IL4R, UCA1, GNPNAT1, TMEM167A, SHISA5, SRP19, DHX58, TTC32, BCL3, GALNT12, TMEM109, JAK2, TACO1, FAF2, CHFR,
SLC11A2, MAP3K5, MCFD2, APOBEC3G, CXCL1, H2AC16, NOLC1, RELB, KIFBP, DNMT3A, FAM241A, IRAK3, ID3, FMR1, IFI44L, USP30-AS1, CXorf38, SRRD, VMP1, C1orf122, CHRD, TRIM14, TSR1, NFKBIA, GPCPD1,
RRS1, MAPK1IP1L, RFC2, NCAPD3, H2AJ, TXNL4B, CLCA3P, SLC39A8, CHAF1A, TAF11, KLHDC7B, NCOA7, USP6NL, RAB5A, BATF2, POMP, ASF1A, FKBP5, KDELR2, SURF4, FRY, PAX9, TMPRSS11D, SENP2, ZC3H12C,
DCAF17, TTC13, IER3, POFUT4, SLC7A7, IL1R2, PSMC1, RASGRP3, GNL3, NAPG, LMO7, NCOA6, CFB, RAB27B, RIMKLB, B2M, FAM107B, SAMD9L, DNAJC3-DT, GPATCH4, JRK, PSMA2, LOC100506737, DHX33, ZCCHC2

Decreased expression (300):
VPS35, CD59, HHAT, SLPI, PRMT2, FOCAD, ZNF664, H3-3A, FAM171B, NEK1, FMO4, ZNF506, ACTR3B, EFCAB6, DSTN, AKR7A3, MRPL33, PERP, SYT8, ARHGDIB, DUSP19, CERT1, KIAA0930, IFT80, CHCHD6,
APMAP, COPS9, RPS18, SAMM50, VTI1B, TTC3, DSP, CERS6, DANCR, ACAD11, KIAA1191, PARVA, PLK4, RTN4, COX7C, TP53BP1, AKR7A2P1, GALNT11, RNASEH2B, REEP2, PIGQ, LXN, ATP5ME, TSTD1, PCM1,
ENAH, RAB11FIP4, TMEM107, NDUFAF8, FYB2, MYO5B, GRAMD2A, SCLY, CTSB, TRNP1, MRPL11, HEATR1, ITGAE, RMND5A, CCDC187, STOML3, TP53TG1, KLHL27, HSPA1A, MRPL30, BMP2K, SCRN1, REXO2, GPR137B, MBOAT2,
SUMF1, GAA, PHPT1, MPC2, RGCC, RPL10A, PSMA3-AS1, DYRK2, HSD11B1L, PHYH, DYNC2H1, NIT2, MYO6, SINHCAF, KATNAL1, GNPAT, POLE4, PCDHB16, CMTM6, MBNL2, COMMD6, HABP4, CCNL2, KANSL1L, BCO2,
PECR, IFT27, FGGY, NPEPPS, IGBP1, AKR7A2, UNC119B, HEBP2, NGRN, IQCN, PALMD, TSPAN1, PPIA, PTPRF, FTL, NINL, CREBL2, KIFAP3, NET1, ST6GALNAC6, C3orf18, ZNF329, SEPTIN2, PTRHD1, TBC1D19,
SEPHS1, AIG1, GALNT7, CDS1, BRCA1, KLHL24, LOC641746, NDUFB1, MYO5A, HSPA8, CHST6, ITM2C, MGST3, IFT88, NDUFA1, MORN5, GRAMD1C, FAM81A, IQCH, CERS4, ZC2HC1C, CMC4, TPT1, VCF2, CMTM4,
CAP2, CASK, NSMCE1, DNAH5, CALM1, ATP1A4, CPLANE2, ATP13A3, IL13RA1, WDR1, CDKL1, DYNLRB2, CDC42, PPP1R2, ADGRA3, BCAP31, NUDT3, RPL6, SLC41A3, PROS1, PEPD, BRD3OS, ANAPC7, TBL1XR1, TMT1A,
ARB2A, TRIM59, CETN2, POLR2J3, WDPCP, ENDOG, CNTLN, ALDH1A1, HACD2, LDAF1, CDC16, ARIH1, REEP6, PNPLA4, HSP90AA4P, EFHC2, DUSP18, PARK7, KRT10-AS1, CAT, MPDZ, GNB5, SPON2, CFAP52, PZP,
METRN, ALMS1, RUNX1, NOA1, IFT43, DMKN, SORT1, C2CD3, LEPROT, LOC100506098, RPS15A, GLB1, SPATA24, YY1, TMEM218, KIAA1549, PLEKHF1, NEBL, RPL27A, EFHC1, STOX2, MOB1A, RPL23AP82, RPS2P32, RPS24,
CRNDE, FRMPD2, EFCAB11, GCNT1, CLN5, TNFRSF11B, HSP90AA1, POLR2I, SELENOH, PRRT3, WASHC5, FOXN3-AS1, STXBP4, GNG12, MYO1B, SLC12A2, ASB9, BORCS7, ZFP90, MCRIP1, HTATIP2, MMS22L, TUSC2, PRKACB, CTNNBIP1,
GLO1, H2AZ2, CCDC78, FAM161A, RBP1, PCSK4, TPGS2, NBAS, ABCC2, SCCPDH, FAM27E3, LINC01963, PRDX5, ARL6IP5, GOPC, SH3BGRL2, TRAF5, PIGR, PDE4DIP, NTPCR, EVL, RPL17, MIB2, KTN1-AS1, WWP1,
CANX, ALG14, MAFB, OR7E14P, ANAPC5, EIF1, POC1A, COL21A1, AMOT, CYP20A1, CRYM, PDE6B, BECN1, AGAP1, PDZD11, MTMR2, RASAL3, AK1, ATP2C2, PDLIM4, PROM1, KLHL12, UFC1, QTGAL, FNDC11

Gene set: A-CA-04-2009(H1N1)_48Hour_23935999_GSE47961
Study: GSE47961
Link: http://www.ncbi.nlm.nih.gov/geo/query/acc.cgi?acc=GSE47961
